# Digitoxin_NCI-H2347

Organism: Homo sapiens
Source: Harmonizome dataset Tahoe Therapeutics Tahoe 100M Perturbation Atlas
Set type: drug perturbation
Association: gene-drug perturbation associations by differential expression of gene following drug perturbation
Measurement: gene expression by RNA-seq

Digitoxin perturbation in NCI-H2347 cell line (Tahoe Therapeutics)

Increased expression (100):
ITGA2, UBC, FN1, SAMD4A, ASPH, FNDC3B, HSP90AB1, EFNA5, LMO7, DCBLD2, ENO1, HSP90B1, ERBIN, EXT1, MYH9, ACTG1, FBXO32, GPRC5A, MYO6, TRIO, DSCAM, ZSWIM6, GBE1, LIMCH1, POTEF,
AKAP13, CAPN2, EEF2, KRT7, NAV2, LPP, APLP2, ANXA2, GRB10, PABPC1, FLNB, PTK2, LDHA, CTNNA1, SMAD3, RALGPS2, CANX, LAMC2, CDCP1, IGFBP3, NDRG1, MBOAT2, PKM, NPM1, SH3KBP1,
PCBP2, AHNAK, ARHGAP5, RAB11FIP1, DTNA, LOC112694756, ITCH, CTNND1, HSP90AA1, TMF1, ERRFI1, ANTXR2, UBE2H, HSPA5, MYO1E, FNIP1, MYO5B, SEC31A, SMURF1, PLOD2, P4HA1, PLEC, ARHGEF3, PGK1, CALU,
TPM4, CTSB, TMEM165, FHIP1A, ERC2, ALCAM, LAMB3, DSPP, OCLN, MACF1, SVIL, GAPDH, KDM2A, MYOF, TPM3, INPP4B, RAI14, CALR, HNRNPDL, PDLIM5, TEAD1, PATJ, PPARD, FAM3C, AFF1

Decreased expression (100):
- PTMA (prothymosin alpha)
- TPT1 (tumor protein, translationally-controlled 1)
- NFKB1 (nuclear factor kappa B subunit 1)
- MT2A (metallothionein 2A)
- FTL (ferritin light chain)
- RPLP1 (ribosomal protein lateral stalk subunit P1)
- RPL35A (ribosomal protein L35a)
- RPS19 (ribosomal protein S19)
- G0S2 (G0/G1 switch 2)
- PHLDA2 (pleckstrin homology like domain family A member 2)
- BHLHE40 (basic helix-loop-helix family member e40)
- RPLP0 (ribosomal protein lateral stalk subunit P0)
- ISG15 (ISG15 ubiquitin like modifier)
- RPLP2 (ribosomal protein lateral stalk subunit P2)
- HMGA1 (high mobility group AT-hook 1)
- RPS23 (ribosomal protein S23)
- HIF1A (hypoxia inducible factor 1 subunit alpha)
- ERO1A (endoplasmic reticulum oxidoreductase 1 alpha)
- RPL9 (ribosomal protein L9)
- TSC22D2 (TSC22 domain family member 2)
- RPS8 (ribosomal protein S8)
- CXCL8 (C-X-C motif chemokine ligand 8)
- RPL12 (ribosomal protein L12)
- ATP5F1E (ATP synthase F1 subunit epsilon)
- RPS14 (ribosomal protein S14)
- G2E3 (G2/M-phase specific E3 ubiquitin protein ligase)
- UQCRB (ubiquinol-cytochrome c reductase binding protein)
- RPS13 (ribosomal protein S13)
- RPS29 (ribosomal protein S29)
- RPL36 (ribosomal protein L36)
- RPS6 (ribosomal protein S6)
- RPL8 (ribosomal protein L8)
- CTNNB1 (catenin beta 1)
- S100A9 (S100 calcium binding protein A9)
- RPL34 (ribosomal protein L34)
- RPS10 (ribosomal protein S10)
- FOSL1 (FOS like 1, AP-1 transcription factor subunit)
- BIRC3 (baculoviral IAP repeat containing 3)
- LOC102724023 (glutamine amidotransferase class 1 domain containing 3B)
- EGR1 (early growth response 1)
- RPS21 (ribosomal protein S21)
- HMGB1 (high mobility group box 1)
- KLF6 (KLF transcription factor 6)
- QKI (QKI, KH domain containing RNA binding)
- GARS1 (glycyl-tRNA synthetase 1)
- NUCKS1 (nuclear casein kinase and cyclin dependent kinase substrate 1)
- RPL18 (ribosomal protein L18)
- UGCG (UDP-glucose ceramide glucosyltransferase)
- USP3 (ubiquitin specific peptidase 3)
- COXFA4 (cytochrome c oxidase associated subunit FA4)
- LTB (lymphotoxin beta)
- POLR2L (RNA polymerase II, I and III subunit L)
- MAP4K5 (mitogen-activated protein kinase kinase kinase kinase 5)
- RBM25 (RNA binding motif protein 25)
- RPS25 (ribosomal protein S25)
- LY6E (lymphocyte antigen 6 family member E)
- IFITM3 (interferon induced transmembrane protein 3)
- RPL38 (ribosomal protein L38)
- IER3 (immediate early response 3)
- NPR2 (natriuretic peptide receptor 2)
- FAM162A (family with sequence similarity 162 member A)
- SLC25A37 (solute carrier family 25 member 37)
- MCTP1 (multiple C2 and transmembrane domain containing 1)
- RPL32 (ribosomal protein L32)
- PFN1 (profilin 1)
- SLC25A5 (solute carrier family 25 member 5)
- UBE2D3 (ubiquitin conjugating enzyme E2 D3)
- RPS3 (ribosomal protein S3)
- GSTP1 (glutathione S-transferase pi 1)
- HILPDA (hypoxia inducible lipid droplet associated)
- RPL28 (ribosomal protein L28)
- RPS27A (ribosomal protein S27a)
- NFAT5 (nuclear factor of activated T cells 5)
- COL1A1 (collagen type I alpha 1 chain)
- GPX1 (glutathione peroxidase 1)
- PIM3 (Pim-3 proto-oncogene, serine/threonine kinase)
- TUBB4B (tubulin beta 4B class IVb)
- S100A10 (S100 calcium binding protein A10)
- COX7C (cytochrome c oxidase subunit 7C)
- NME2 (NME/NM23 nucleoside diphosphate kinase 2)
- RPS5 (ribosomal protein S5)
- RPL26 (ribosomal protein L26)
- RPS15 (ribosomal protein S15)
- UVRAG (UV radiation resistance associated)
- TUBA1B (tubulin alpha 1b)
- RAB7A (RAB7A, member RAS oncogene family)
- RPS11 (ribosomal protein S11)
- NOP58 (NOP58 ribonucleoprotein)
- RPS24 (ribosomal protein S24)
- RPL36AL (ribosomal protein L36a like)
- RPL11 (ribosomal protein L11)
- GADD45B (growth arrest and DNA damage inducible beta)
- PSMD14 (proteasome 26S subunit, non-ATPase 14)
- RPL23A (ribosomal protein L23a)
- HLA-B (major histocompatibility complex, class I, B)
- ICAM1 (intercellular adhesion molecule 1)
- SLC2A3 (solute carrier family 2 member 3)
- YWHAB (tyrosine 3-monooxygenase/tryptophan 5-monooxygenase activation protein beta)
- RPL27 (ribosomal protein L27)
- EIF1 (eukaryotic translation initiation factor 1)
